Organism: Homo sapiens
Source: Harmonizome dataset NIBR DRUG-seq U2OS MoA Box Gene Expression Profiles
Set type: drug perturbation
Association: gene-drug perturbation associations by differential expression of gene following drug perturbation
Measurement: gene expression by RNA-seq

Increased expression (37):
FKBP1A, UBE2C, RRP9, TIMM8B, ROMO1, RPL37A, C19orf33, CDC20, TRIM56, FAU, THOC6, QTRT1, UBC, NDUFB9, EIF5AL1, FKBP1C, SNRPD2, SH3GLB2, DMKN, GAPDH, PEF1, COX8A, SNU13, RPL31, MFGE8,
SNRPB, ZMPSTE24, IMPDH2, UCK2, BAG6, RPS7, NDUFA11, TRAP1, ABHD14B, TUBB, ATOX1, RPL18A

Decreased expression (15):
- COX7A2 (cytochrome c oxidase subunit 7A2)
- RPL10A (ribosomal protein L10a)
- RPS27A (ribosomal protein S27a)
- RPL35 (ribosomal protein L35)
- CLPTM1L (CLPTM1 like)
- POTEF (POTE ankyrin domain family member F)
- RPS4X (ribosomal protein S4 X-linked)
- RPL4 (ribosomal protein L4)
- DHRS2 (dehydrogenase/reductase 2)
- ESYT1 (extended synaptotagmin 1)
- RPS6 (ribosomal protein S6)
- FEN1 (flap structure-specific endonuclease 1)
- RPS8 (ribosomal protein S8)
- ATP6V0D1 (ATPase H+ transporting V0 subunit d1)
- RPL3 (ribosomal protein L3)

Gene list: AC-51-WE57_10uM
Dose=10uM, Diphenhydramine, Histamine H1 Receptor Antagonists targeting HRH1 (Novartis, 3100)
Link: https://pubchem.ncbi.nlm.nih.gov/compound/3100
